Gene list: 14d PB
Species: Rattus norvegicus
Database: Enrichr library TG GATES 2020
Set type: genes differentially expressed in rat or human cells and tissues after a compound
Resource: https://toxico.nibiohn.go.jp/english/

Genes (251):
Abcb1a, Abcc3, Abcc9, Acad9, Acat2, Acly, Acox2, Acsl3, Acsl5, Acsm2, Acyp2, Adgre1, Adgrg2, Adgrv1, Adipor2, Afp, Ak4, Akr1c1, Akr1c12, Akr1d1, Akr7a3, Aldh1a1, Aldh1a7, Aldh1b1, ALDR5,
Amotl2, Ano7, Anpep, Anxa7, Apoa4, Apol9a, App, Por, Arhgef28, Arpp19, Atf5, Atp1a1, Atp6ap1l, Bkgd, Ca2, Cacna1f, Cd14, Cd276, Cd300a, Cdk12, Cdk14, Cenpk, Ces1d, Cidea, Cklf,
Cldn10, Cltb, Clybl, Cndp2, Cotl1, Creg1, Crip1, Crls1, Crot, Csrp1, Cwc25, Cybb, Cyfip2, Cyp26a1, Cyp3a23-3a1, Cyp4a1, Cyp4f6, Cyth1, Dab1, Dact1, Dapk1, Ddc, Ddx39a, Dusp6, Dux4,
Dyrk2, Ecscr, Eepd1, Egln3, Egr1, Lbp, Eid1, Elovl5, Emc9, Epcam, Ephx1, Esr1, Esrrg, Eva1a, Fabp5, Fads2, Fam117b, Fam13a, Fasn, Fbxo27, Fdxacb1, Fgfr3, Fkbp5, Foxa3, Gabarapl1,
Gadd45b, Gadd45g, Gdf11, Gnl3, Gpatch4, Gsr, Gsta3, Gsta4, Gstm3, Gstm4, Gstt1, Gstt3, Hes6, Hibch, Hjv, Hmmr, Hnrnpd, Hspa1a, Ier2, Ier3, Igf2bp3, Igfals, Il33, Inhba, Inhbc,
Irf7, Irf9, Lancl1, Lcn2, Lgalsl, Lgsn, Lmo7, LOC100911506, LOC100912151, LOC684841, Lox, Lpl, Ltbp4, Manba, Mapkapk3, Marcks, Meox2, Mgst2, Mlxipl, Mmd2, Mmgt1, Mmp14, Mnd1, Mpg, Ms4a6a,
Msh3, Msra, Mt2, Mtmr7, NAT8F6, Nectin3, Nipal2, Nr1d1, Nt5e, Oaf, Olr59, Osbpl11, Otub2, Pamr1, Papss2, Parp1, Pclaf, Pde5a, Pdgfrb, Per2, Phlda3, Pklr, Pld3, Plxna2, Pnisr,
Polg2, Ppan, Ppm1k, Ppp2r1b, Pspc1, Psph, Ptprs, R3hdm2, Rarb, Rarres1, Retreg1, Rin3, Rmdn2, Rrs1, Scd, Scrn1, Sema3c, Sfi1, Sgk1, Sgk3, Sgpl1, Sh3bgrl, Sh3gl3, Shroom1, Sik2,
Slc13a2, Slc13a3, Slc13a4, Slc22a23, Slc22a8, Slc34a2, Slc6a6, Slc7a7, Slco1a4, Slco1a6, Slco2a1, Snrnp48, Snx10, Sparcl1, Spin2b, Sri, St6galnac4, Stac3, Stbd1, Stk4, Syndig1, Tars1, Tbc1d8, Terf1, Tet3,
Thoc5, TIC1, Tifa, Tkfc, Tom1l2, Tor1b, Traf6, Treml1, Trib3, Tsc22d1, Tstd3, Ugt2a1, Ugt2b1, Ugt2b34, Ugt2b34l1, Usp2, Vav2, Vnn1, Wfdc2, Wnt4, Xiap, Zcchc3, Zdhhc2, Zfand2a, Zmiz2,
Zwint
